Organism: Homo sapiens
Source: Harmonizome dataset LINCS L1000 CMAP Signatures of Differentially Expressed Genes for Small Molecules
Set type: small molecule perturbation
Association: gene-small molecule associations by differential expression of gene following small molecule perturbation
Measurement: gene expression by L1000 assay

Increased expression (74):
1060P11.3, ADAMTS1, ADGRF5, APOLD1, ATF3, BHLHE40, CCN1, CD9, CHAC1, CHIC2, CLDN4, COL9A2, COL9A3, CREB1, DAAM1, DDIT3, EFEMP1, EGR1, EGR3, EMP1, ETS2, F2RL1, FABP4, FMO2, FOSB,
FOSL1, FXYD3, G0S2, GEM, HERC6, HES1, HILPDA, ICAM1, ID4, IER3, IFT57, ISG15, JUNB, MAP7, MBNL2, MPZL2, MT1E, MT1G, MT1X, MX1, MYC, NEBL, NFIL3, NR4A1, PALLD,
PDGFA, PER1, PHACTR2, PHLDA2, PLPP3, PLVAP, PNKP, PSMD2, PTPRN2, RGCC, RGS16, RND3, RYBP, S100A8, SERPINA3, SERPINE1, SMAD3, SOX4, TMSB15A, TNFRSF12A, USP18, VWF, WEE1, ZFP36

Decreased expression (48):
- HSD17B11 (hydroxysteroid 17-beta dehydrogenase 11)
- C6orf62 (chromosome 6 open reading frame 62)
- VCAN (versican)
- PARP2 (poly(ADP-ribose) polymerase 2)
- RTN3 (reticulon 3)
- MID1 (midline 1)
- EIF5 (eukaryotic translation initiation factor 5)
- JCHAIN (joining chain of multimeric IgA and IgM)
- BRCA1 (BRCA1 DNA repair associated)
- CIAPIN1 (cytokine induced apoptosis inhibitor 1)
- ZBED1 (zinc finger BED-type containing 1)
- SORL1 (sortilin related receptor 1)
- PLK1 (polo like kinase 1)
- SLC39A8 (solute carrier family 39 member 8)
- AK4 (adenylate kinase 4)
- KHDC4 (KH domain containing 4, pre-mRNA splicing factor)
- SPON1 (spondin 1)
- RELN (reelin)
- EIF2S3 (eukaryotic translation initiation factor 2 subunit gamma)
- PRKCB (protein kinase C beta)
- TCN1 (transcobalamin 1)
- HSPA1A (heat shock protein family A (Hsp70) member 1A)
- FASTKD5 (FASTK mitochondrial RNA regulator 5)
- TSPYL5 (TSPY like 5)
- MEGF9 (multiple EGF like domains 9)
- DMD (dystrophin)
- DDX17 (DEAD-box helicase 17)
- SERPINA1 (serpin family A member 1)
- HSPA2 (heat shock protein family A (Hsp70) member 2)
- ANKRD36B (ankyrin repeat domain 36B)
- TMX4 (thioredoxin related transmembrane protein 4)
- HSPA8 (heat shock protein family A (Hsp70) member 8)
- PLAC8 (placenta associated 8)
- ST3GAL6 (ST3 beta-galactoside alpha-2,3-sialyltransferase 6)
- CCNF (cyclin F)
- CXCL5 (C-X-C motif chemokine ligand 5)
- PTP4A2 (protein tyrosine phosphatase 4A2)
- FTH1 (ferritin heavy chain 1)
- GOLGA8A (golgin A8 family member A)
- GPR137B (G protein-coupled receptor 137B)
- IRS2 (insulin receptor substrate 2)
- SRC (SRC proto-oncogene, non-receptor tyrosine kinase)
- AURKA (aurora kinase A)
- WT1 (WT1 transcription factor)
- OLFM1 (olfactomedin 1)
- CYP1B1 (cytochrome P450 family 1 subfamily B member 1)
- NDRG3 (NDRG family member 3)
- PRKCA (protein kinase C alpha)

Gene set: BRD-K10114046_-666_HEPG2_6.0_h_10.0_um
